Set: BRD-K98010525
Species: Homo sapiens
Database: Harmonizome dataset LINCS L1000 CMAP Chemical Perturbation Consensus Signatures
Set type: small molecule perturbation
Association: gene-small molecule associations by differential expression of gene following small molecule perturbation
Measurement: gene expression by L1000 assay

Increased expression (67):
FNDC11 SLC26A4 SDHA ADAM3A IQCH CCDC86 KLHL1 ADAMTS20 PFKFB2 PRG3 CNGB1 CLPB SCARA3 FIS1 LRPPRC AMELX MAGEB3 RBMXL2 TMX2 SDHAP1 EPX DOCK3 ANKLE2 PRM2 BIRC2
DZIP3 CCDC144A CTNNA2 TMEM140 RTEL1 NCR1 EFCAB6 SRGN IRF1 ADGB SLC9A8 VAMP3 RNF32 TUBG1 SUPV3L1 SLC25A31 MAST1 RNF19A BPGM YWHAQ MCOLN1 MMP20 NUP85 CRISP2 TMEM132A
AGTR2 SEMA3D EPOR CD5L CDC20 ARHGEF10 EXOSC1 RAD21L1 ISCU CNTN5 PSMC2 RTL8A TADA2A MMP13 SLC14A1 GARS1 MUSK

Decreased expression (66):
HSD17B10, CHMP4A, TCP10L, CACNA1H, CNR1, SEMA6D, RPL7, OR10J1, MAST2, POLR1C, TNK1, CPED1, HOXC11, KHDRBS2, NECAB2, MKNK1, APBB2, TAS2R1, ACTN2, DENND6B, DNM1L, CDC42, EFNB3, MYO1C, TFAP4,
TCL1B, MAT2A, MAML1, CLCA1, EDAR, EDA, OR12D3, PLSCR3, SPIB, MAS1, ACVR1B, OR1G1, RNF186, RNF122, ADGRL3, TMED1, THRB, ZNF197, FRMD1, HGFAC, MAML3, EPHA4, HERC3, TGFBR3, FLRT1,
ACAT2, ANO3, CXCR1, DGCR5, TENT5A, LOXL3, AGR2, DRD1, LINC00574, ERC1, CNOT9, THOC7, TCL1A, DMD, GAD2, ZNF654
